# beta-alanine

Organism: Homo sapiens
Source: Harmonizome dataset LINCS L1000 CMAP Chemical Perturbation Consensus Signatures
Set type: small molecule perturbation
Association: gene-small molecule associations by differential expression of gene following small molecule perturbation
Measurement: gene expression by L1000 assay

Increased expression (2):
- USP6NL (USP6 N-terminal like)
- E2F2 (E2F transcription factor 2)

Decreased expression (1):
MTA1
